Gene list: SPZ1
Species: Homo sapiens
Database: Harmonizome dataset CM4AI KOLF21J CRISPRi Gene Perturbation Atlas
Description: spermatogenic leucine zipper 1. This gene encodes a bHLH-zip transcription factor which functions in the mitogen-activate protein kinase (MAPK) signaling pathway. Because of its role in the upregulation of cell proliferation and tumorigenesis, this gene may serve as a target for Ras-induced tumor treatments. [provided by RefSeq, Oct 2011] (NCBI Entrez Gene Database, 84654)
Set type: gene perturbation
Association: gene-gene perturbation associations by differential expression of gene A following perturbation of gene B
Measurement: gene expression by RNA-seq

Increased expression (266):
MS4A4A, DSG3, ARHGAP36, PRL, OLFM4, MUSK, TNFSF13, NUGGC, FSD2, REN, ADAMTSL5, KCNJ1, KCNJ5, LRRC55, GPR55, CTRC, SLC46A3, BTN1A1, CYP2E1, FGL2, ADIPOQ, NDST4, MBLAC1, ELSPBP1, RGPD4,
PNOC, BRICD5, IRX4, IFITM10, HEPACAM, PPP1R3A, TGM6, TGM1, IFNE, ACAN, CCNO, FOXP3, NPC1L1, CD3D, ZC2HC1B, IL2RA, TAS2R19, SPACA5, SLC22A6, IL18R1, ZNF804B, CLCF1, FGF8, NR2F1, RHOJ,
PTCRA, PPIAP39, HTRA4, PLN, SCN4B, KRT80, SPRR2B, WNT16, SPATA22, LY6K, IMPG1, MAGIX, GPR35, MCHR1, RAG2, H3C3, CFAP107, MEIOSIN, TEX13C, VXN, CFAP157, CBLIF, HAO2, GBP6, GBP3,
UGT2A1, GDF6, C6, C1orf87, FRMD5, NTRK1, SPMIP9, COX4I2, CD274, CD5, AGTR1, PDE6C, DNAJC5G, CFAP99, CLDN2, ZBTB16, ALG10B, UTS2, CNTFR, CCR7, C1QL3, TPTE, DMBX1, OR2AT4, SLC22A25,
MAG, MAP3K7CL, CACNA2D4, LRRC46, KLK7, PGR, HCRT, ADORA3, QNG1, GLOD5, PENK, TMEM31, LYZ, NLRC3, SLC38A8, NKX6-1, TRIM7, CCL27, VWA3A, CDH22, FLRT3, CLIC5, RFPL1, MOS, CALHM3,
CALHM1, PRSS33, ARL13A, KCNN4, TEKT5, FGR, PTPN22, PLA1A, SAMD7, CHRNA6, FAM135B, EFCAB9, FOXE3, HAVCR1, PKDREJ, SLC6A13, CBX8, TRIM50, PRSS38, DLX3, ODF4, CDH17, FSHR, GCNT3, NUTM2D,
NUTM2F, MAEL, TECRL, OR13A1, DKK1, CALML6, GNG8, MEPE, EPO, AMER2, APOL6, GOLGA8N, LRRC74B, MB, PPEF2, SLC17A3, SMPD1, ETV3L, ADGRF5, ERMN, GAS2L2, DYTN, PAQR9, ERVV-2, GPR149,
ZBP1, PCDHGB4, ALAS2, POU4F3, SERPINB4, ECE2, OR8J1, CACNA1F, PARP10, HDIP1, SLC34A2, IFI30, GUK1, UBN2, KIF14, SNX7, CDKN3, GLIS1, RPL30, MYOZ3, CRIPT, RAB11A, GTPBP2, RPL22, RPA3,
ITPRID1, C2orf78, POLR2K, RPL13, TFDP2, ZNF532, DUSP16, TRIM58, VWA1, SIX3, SCAND3, IRAK1, PINLYP, ARID4B, OLA1, MYRFL, PDCD1LG2, BNC1, ARHGEF9, ALG5, ATF3, PIGV, PDGFD, RASSF8, ATAT1,
CTNNB1, TNFAIP3, OR2A42, SEMG1, NHLH1, LY6G5C, CCDC121, ASIC4, FIBCD1, BTN3A2, RAC3, ATP1B3, CD151, GLMN, ZNF593, ZNF347, CCDC138, H1-4, RPS28, VBP1, ITPA, TMEM196, EDF1, NKD2, C6orf47,
ELF3, NFATC2IP, DLG5, KIAA1217, TYK2, NETO1, IFI35, MRPL46, RPS10, TSPYL1, RAD18, RECQL4, ZNF717, NYAP1, HRH3, ERICH2

Decreased expression (116):
IRF2-DT, PHYHIPL, KYNU, GMNC, B3GNT8, LDHC, SNAI2, APCDD1, ALG10, ANGPTL6, ANGPTL7, ZPLD1, TRPM5, CYP2J2, PSORS1C1, SPNS2, ANKRD34A, OR10A2, PNMA8C, CABCOCO1, BGN, SDR16C5, CDKN2A, OAF, HTR3E,
STAR, PTPRQ, PCDHA9, FAM167B, NXPH4, EPPIN, ASPM, AOC3, ZMYND12, DCAF12L2, AGAP2, IL19, ANKRD63, ARHGAP40, MUC17, PRSS50, DRC1, TMIGD3, INSIG2, ZNF429, DDX47, WDR62, TBCEL, ALS2CL, ORC6,
NDUFS3, LTBP1, GLYCTK, SLF1, MEX3A, BCKDHB, DOC2B, MAP7D1, SRPK1, CPNE5, ADAM21, RGPD5, FXR2, ZNF382, PSMD9, NCOA1, NFASC, GLG1, MIGA1, GOLGA4, ABR, TIAM2, YBEY, EPHB6, ARAF,
HIP1, GIGYF1, STAT6, RNPEP, SELENOV, C11orf16, CPNE4, AP3M1, DENND2D, VENTX, FLI1, LIN54, SNRK, DAD1, CHP2, AGER, PTAFR, BTBD18, ZNF804A, CSE1L, PCNT, ASXL3, NFYA, SLCO3A1, EGF,
FLNC, RFX5, EIF1AX, GMDS, NPIPB6, AP2A2, CKAP2, NRG4, ALG6, ARHGEF18, SLC35D4, LAMTOR2, PRDX4, DNAAF4, KIAA0319, CALML4
